Organism: Homo sapiens
Source: Harmonizome dataset LINCS L1000 CMAP Signatures of Differentially Expressed Genes for Small Molecules
Set type: small molecule perturbation
Association: gene-small molecule associations by differential expression of gene following small molecule perturbation
Measurement: gene expression by L1000 assay

Increased expression (87):
1060P11.3, ABCC3, ACTA2, AKAP12, BEX1, CA12, CADM1, CAMK2N1, CCN2, CCNG2, CD44, CD55, CDH17, CDK5RAP3, CHGB, COL4A1, COL4A2, COQ8A, DUSP4, EFEMP1, EGFR, ENC1, EPAS1, F2R, FLNA,
FNDC3B, FOLR1, GOLGA8H, GPRC5A, GRN, GSE1, GSN, HOPX, IGF1R, IGFBP5, IQGAP1, IRS2, ITGA3, JAG1, KLF6, KRT7, LAMC2, LAMP1, LRRC32, LXN, MAFF, MARCKS, MGP, MRPS16, MTMR11,
MXI1, MXRA7, NBR1, NEDD9, NOP53, NPDC1, NR4A2, NT5E, PAM, PBX1, PBXIP1, PDCD4, PLCB1, PNMA2, PSAP, PTCH1, PTGIS, PTPRF, RELB, RNF128, SAT1, SERPINE1, SLC24A3, SLC26A2, SNAP25,
SOBP, SOX4, STX1A, SYT1, SYT17, TFPI2, TGM2, TP53, TPP1, TRAPPC6A, TXNIP, ZBTB38

Decreased expression (68):
ABHD6, ADI1, ADRB2, ARG2, ASNS, ASPM, ATAD2, AURKA, BBOX1, BIRC5, CCL20, CCNA2, CD36, CDC25A, CDC6, CDKN3, CEBPG, CENPA, CENPN, CHAC1, CSRP2, CSTA, DHCR24, DLGAP5, EIF4EBP1,
GPER1, HOXC6, IARS1, IFRD2, IL7R, ITM2A, KLK11, LTF, MARS1, MCM10, ME1, MYBL2, NAT1, NCAPG, NCBP1, NMU, OIP5, PBK, PDZK1, PHGDH, POLE2, POLE3, PRPF4, PSAT1, PSPH,
PSRC1, RAD51C, SC5D, SCGB1D2, SCGB2A1, SERPINA3, SHCBP1, SLC7A11, STEAP1, TACC3, TEX10, TK1, TLR4, TNC, TUBB2A, TUBB6, UBE2C, WARS1

Set: BRD-A45498368_WYE-125132_A549_24_h_0.04_um
